Gene set: AC-94-JQ48_1uM
Species: Homo sapiens
Database: Harmonizome dataset NIBR DRUG-seq U2OS MoA Box Gene Expression Profiles
Description: Dose=1uM, 5-[(R)-2-Cyano-2-((S)-2-phenylamino-3-m-tolyl-propionylamino)-ethoxymethyl]-2-fluoro-benzoic acid, Cathepsin B Inhibitors targeting CTSB (Novartis, 9891108)
Link: https://pubchem.ncbi.nlm.nih.gov/compound/9891108
Set type: drug perturbation
Association: gene-drug perturbation associations by differential expression of gene following drug perturbation
Measurement: gene expression by RNA-seq

Increased expression (3):
- PRAMEF8 (PRAME family member 8)
- RPS15 (ribosomal protein S15)
- LBHD1 (LBH domain containing 1)

Decreased expression (3):
- ZFP36L1 (ZFP36 like 1 zinc finger CCCH-type)
- SETD7 (SET domain containing 7, histone lysine methyltransferase)
- FMNL1 (formin like 1)
